# MCF7 PD173074 10UM 24H

Organism: Homo sapiens
Source: Enrichr library Sciplex Drug Perturbation Signatures 2025
Set type: genes differentially expressed after treatment with a drug or compound
Resource: https://jaspar.elixir.no/

Up-regulated or higher (498):
RREB1 CD151 KDELR1 CLIC1 SPTSSB NXNL2 POTEF FNBP1 CPNE3 CRADD NF1 EPC2 MED12 SCFD1 PAPOLA PDE8A RAB28 GLRA3 BICDL1 STARD13 HMCN1 SREBF2 ALCAM HDLBP SCAMP1
WDR33 FDFT1 CXXC5 AQR BCAS1 ARSD GUSB SRP14 EMP2 CRACDL METTL16 NCOA2 FRMD5 ARFGEF1 TPRN WDR44 UBR2 GREB1 JAK1 SRSF9 ATP1A4 RPL15 ADD1 KDM5B STAM2
TBC1D5 CAND1 USP7 TRIQK ZNRF1 PARD3B NUCB1 REEP5 SACK1B FXR1 MAPKBP1 TTC3 G3BP1 CIRSR ARHGAP24 KIAA1549 PTPRJ BRD3 BEX3 BPTF NAALADL2 SLC7A6 HIBADH CYP20A1 UGDH
USP47 MUSK GNS NFYC ADGRG6 SLC25A29 ATXN7 BOD1L1 ARID2 WAC CTNNB1 CRYBG1 RFX7 TCAF1 TMEM127 CUL1 S100A10 HEATR6 HMGCR PLEKHA7 PGR STX18 SCAPER SYNE2 SERP1
MTA3 TBL1X WIPF1 IFI6 KIAA0319L GLCE CELSR2 TOB1 PTPN13 H2AC6 IMMP2L PPDPF MPP2 PSD3 LARS2 RAB7A PRELID2 NHERF1 CEP104 ADCY1 UBN1 CDC50A SETD7 USP33 MLPH
JAK2 SGMS1 OSBPL9 ZFP64 OSBPL8 EXOC4 MTSS1 PTGES2 PTPRK RAP1GDS1 SNX14 AVL9 QRICH1 PPP1R12A BIRC6 SPTLC2 PPM1H SRGAP2C GINM1 OTUD5 HEXA SETD2 PDE7A PCM1 NCKAP1
MAP3K21 SYNJ2 SEMA3E NOTCH3 ROCK2 AIFM1 KAZN MARF1 TMED10 COX6A1 LDLR AKAP10 CAMSAP2 MEIS1 RMND1 MAN1A1 WDR59 THOC7 CD47 TLK2 ACLY KRT18 FDPS MICU1 CCNG2
NFATC2 SLC35E1 CLDN3 PPL MDGA2 ENSA MYOF FAAP20 SBF2 PSMD6 SYDE2 MMAB PRKX ZNF217 ZSWIM6 MDK ZBTB1 KIDINS220 MECOM AKAP9 CREB3L2 ZNF148 NRCAM RTN3 WWC2
JMJD8 FBXL17 ZNF248 CRIM1 LUC7L3 DNAJC13 SEL1L CDC42BPB RERE AP1G1 GAPVD1 SLC43A2 ERICH1 NRG3 DMXL2 PRXL2A NUCB2 MAN2A1 PARD6B ERBB4 TMSB10 ZDHHC24 PREX1 WBP1L FARP1
KMT2C NBR1 LUC7L CDH15 DCDC2 DYRK1A ZSCAN5A CTNNBL1 MB21D2 GOLGB1 FAM217B RNF168 SLC25A2 MAVS FLOT2 CHPF AKAP13 PKN2 MON2 ZNF292 KLF6 ARIH1 CAPN1 KIF13A TMOD3
COBL MRPL13 NSD1 ACAP2 TRIM33 JUND TMEM123 MRPL14 BLTP3B ATP6V1G1 PSMD4 RAB10 SLC26A2 EPHA7 SLC19A2 ZNF407 NPC1 KRT8 MSH3 NDUFB10 LRP1B AHNAK SETD3 RSU1 NRP1
ZNF800 SLC25A24 EXT1 TUG1 ADAMTS19 HDGF ZFAND3 DCBLD2 CMYA5 DCAF7 SIL1 CYB561 SQLE RBM5 TRIB3 KRT19 DLC1 ZNF618 FRMD4A PDS5B LRP6 CUTA INSIG1 SPPL2A GNB1
UBXN7 DTNBP1 TOPBP1 KANSL1L HMGCS1 NCKAP5 NEDD4L TRPM7 GOLGA4 ABCC5 MED13 ARPC2 BCAS3 NPEPPS PLXDC2 EHMT1 PPP1CB FXYD3 SPATA20 FTL KDM2A ANO10 SMARCC1 SLF2 TFF3
PDZD2 UBQLN1 ZBTB7A RICTOR EXOC7 PRKG1 ERBB3 SLC9A2 TOGARAM1 ADNP PCDHB16 WASF2 EEF2 NPAS3 EIF4B TJP1 NUFIP2 DPP8 USP32 GULP1 LRRC8B WDFY3 DHCR7 CACUL1 OS9
FBXO11 CHTOP NPAS2 DSTYK RRP36 PPP2R2A CNKSR3 SOX12 DCAF6 CST3 TMEM64 PPP3CA PCMTD1 NOP53 ACIN1 LDOC1 IDI1 RPS7 PEDS1 NPRL3 MAST4 LARS1 ST8SIA4 RPL36A MGLL
MICU2 STXBP5 DSTN SNX29 CREBBP LMNA ELOF1 RBFOX2 KDM4B BCKDHB RALGAPA1 DDAH1 NOS1AP XPO1 BTBD7 RAD51C PTPRF PIK3C2A AOPEP SH3BP5 HSPB1 FOXP1 KMT5B KIF16B HSP90AB1
PRKCH NIPBL PDCD6IP CCDC57 MXD4 LMBR1 EEF1D RPL21 TM9SF3 CDH18 TBC1D9 NEK7 RANBP10 MTMR3 SELENOS BLTP1 DEPTOR ASTN2 IQCN CALU ESR1 PTPN21 HINT3 CDYL2 TKT
FTH1 PHPT1 ELP2 TMEM150C COL12A1 NRIP1 CFDP1 STAU2 CDK19 TAOK3 FREM2 PARD3 SLC38A1 CSTPP1 TMEM135 PGM2L1 ATP9A MTIF2 IGFBP4 KPNA6 ZNF652 MIB1 SCRN1 FBXW8 TRAM2
SCUBE2 CDK8 SLC25A1 RABEP1 CDKAL1 PLCB4 CTNND2 IFT88 AGPAT3 POGZ ANK3 FHIT UNC13B RBM47 GOLGA8B LRMDA ITPR2 PHF21A ZKSCAN1 MAP4K5 PHTF2 GPC6 AMZ1 PCDH7 DECR1
MYL6 GNAS ITSN2 UQCRC1 GATA3 NCAM2 IRS1 RPL3 ROCK1 PRRC2C PABPC1 RPS8 MZT2A SCD TMEM178B MBD5 PJA2 SCAMP3 DCP2 CHKA GALNT1 GFPT1 GRINA

Down-regulated or lower (498):
ABCA5, ABHD2, ABHD3, ABR, ACTN4, ADCY9, ADGRV1, AFG2A, AGAP1, AKAP1, ALKBH5, AMBRA1, ANKFY1, ANKRD17, ANKS1B, ANLN, ANP32B, AP2M1, APBB2, APEX1, APOD, APP, AREG, ARF4, ARID1B,
ARID4B, ARID5B, ASAP1, ASCC3, ASH1L, ASL, ASPM, ASXL1, ATAD2, ATG5, ATG7, ATP11C, ATP2A2, ATP2B1, ATXN1, ATXN7L1, AZIN1, B3GALNT2, B4GALT1, BAZ1A, BBX, BCAM, BICD1, BLM, BMPR2,
BRCC3, BRD4, BRIP1, BST2, CA12, CACNA1C, CADPS2, CALM1, CALR, CAMK1D, CAMKMT, CAPZA1, CASK, CCND1, CDC42SE2, CDK4, CDK7, CDR2, CENPF, CENPP, CERS4, CHD1, CHD4, CHD8, CKAP5,
CLASP1, CLOCK, CLSTN1, CLSTN2, CMSS1, CNOT10, COL4A5, COP1, COX6C, COXFA4, CPA6, CPSF1, CPT1A, CSNK1A1, CSRP1, CTNNA1, CTSD, CTSH, CUX1, CYBA, CYFIP1, CYRIB, DAAM1, DDOST, DDX24,
DDX27, DDX3X, DDX56, DDX6, DENR, DFFA, DGKH, DHTKD1, DHX15, DIAPH1, DLG5, DLGAP5, DNAJC1, DNAJC5, DNMT1, DNMT3A, DOCK6, DPY19L4, DPYD, ECHDC2, ECPAS, EEF1A2, EIF2S2, EIF3B, EMC3,
EMC7, ENO1, ENOSF1, EPB41, EPHB4, ESRP1, ETFA, EVL, EZR, FAF1, FAM120B, FANCA, FANCI, FANCM, FGD4, FGF12, FLNA, FOXK1, FOXK2, FUS, FUT8, FZR1, GALNT6, GALNTL6, GAPDH,
GART, GATAD2B, GEMIN5, GFOD1, GFRA1, GNA12, GNAQ, GNGT1, GPATCH8, GPHN, GPR137, GRAMD1A, GTF3C1, GTF3C2, H3-3B, HACD2, HACD3, HAX1, HDAC2, HECTD1, HECW2, HELLS, HIF1A, HM13, HMGB1,
HNRNPA1, HNRNPA2B1, HNRNPC, HNRNPR, HSPA8, HSPA9, HSPD1, HSPH1, IFITM3, IGF1R, IGFBP5, IGSF1, INO80, INTS8, IQANK1, IQGAP1, IST1, ITGB1, ITGB6, ITPK1, JADE2, JPT1, KCNK6, KIF11, KIF14,
KIF4A, KMT2A, KNL1, KNTC1, KPNB1, KSR2, KYNU, L2HGDH, LCORL, LDHA, LETMD1, LGALS3BP, LLGL2, LMAN2, LMNB1, LOXL1, LRIG1, LSM14B, MACF1, MAP3K20, MAP3K4, MBOAT7, MBTD1, MCM7, MED12L,
MEF2A, MEIS2, METTL15, MKI67, MNAT1, MRTFA, MRTFB, MSI2, MTCL2, MTG2, MTHFD1, MYH14, MYO1B, MYO1E, N4BP3, NADK, NBPF15, NCAPD2, NCAPG2, NCOA3, NCOA6, NCS1, NDUFAF6, NEDD4, NHS,
NHSL1, NOL4L, NPLOC4, NR6A1, NSD2, NT5C2, NT5DC1, NUDC, NUMA1, NUP160, NUP98, NUSAP1, NVL, ODR4, OSBPL10, PACS1, PAFAH1B1, PATJ, PBX3, PCMT1, PDCD4, PDIA4, PFKL, PFN1, PGRMC1,
PHF14, PIP4K2A, PIP5K1A, PLCB1, PLK2, PLXNA4, PMEPA1, POLR2A, PPM1D, PPP1R12B, PPP1R21, PPP2R5C, PPP2R5E, PPP4R3A, PPP6R2, PPT1, PRC1, PRICKLE2, PRIM2, PRKAG1, PRKAG2, PRKAR1B, PRKD1, PRKDC, PRLR,
PROC, PRPF38B, PRR11, PRRC2A, PRSS23, PSMC5, PSMD2, PSMD5, PTDSS1, PUM1, RAB11FIP1, RAB11FIP3, RAB31, RAB6A, RACK1, RAD51B, RANBP17, RASGRP1, RASSF8, RBM12B, RBM14-RBM4, RBM15, RBM6, RDH11, RFWD3,
RHEB, RMND5B, RNASE1, RNF130, RNF216, RNF38, RNPS1, ROBO1, RPL10A, RPL13A, RPL14, RPL23, RPL26, RPL30, RPL36, RPL37A, RPL38, RPL7, RPL7A, RPL7L1, RPL8, RPLP1, RPLP2, RPN1, RPS14,
RPS19, RPS2, RPS27, RPS29, RPS3, RPS6, RPS6KA3, RPS9, RPTOR, RRM2, RSRC1, RSRC2, RTN4RL1, SACK1H, SAMD12, SAMD4B, SDK1, SEMA3C, SEPTIN9, SERPINA3, SFPQ, SGCG, SIDT1, SIPA1L1, SIPA1L3,
SKA2, SKIL, SLC1A5, SLC24A3, SLC25A3, SLC39A6, SLC7A5, SLC9A7, SLCO3A1, SMAD3, SMARCA4, SMC4, SMG5, SMURF1, SMURF2, SMYD3, SND1, SNX1, SNX5, SOD2, SPIDR, SPTBN1, SPTBN2, SRGAP2, SRPK2,
SS18L1, STAT1, STRN3, STX5, SUGP2, SULF2, SUPT16H, SUSD6, SYNCRIP, SYT10, SYT12, SYTL2, TAF4, TAMM41, TANC2, TBCD, TCERG1, TCF25, TCF7L2, TCOF1, TET2, TET3, TEX2, TGFB2, THADA,
THBS1, THEM6, THSD4, TJP2, TMEM120B, TMEM258, TMEM260, TMTC2, TPD52, TPI1, TPM4, TPT1, TPX2, TRAM1, TRAP1, TRIM37, TRIP12, TRRAP, TSC22D2, TTLL10, TUBB, TUBD1, TXNDC12, UBA2, UBC,
UBE2D2, UBE2G1, UBE2H, UBE2V2, UBE3A, UBE4B, UBL4A, UBR5, UBTD2, UNK, UROS, USP25, USP34, UVRAG, VASP, VMP1, VPS13D, VPS72, VSIG10, VTI1A, WASHC5, WASL, WDFY2, WEE1, WNK1,
WWC1, WWOX, WWP1, XPO4, XPOT, XRCC6, YLPM1, YWHAE, YWHAZ, ZBTB35, ZC3H15, ZC3HAV1, ZCCHC7, ZMPSTE24, ZMYND8, ZNF277, ZNF346, ZNF592, ZNF718, ZNF791, ZNF804B, ZNF91, ZNRF3
